Gene list: GSE200189,GSE200255 1 V 3 COCAINE MOUSE
Species: Mus musculus
Database: Enrichr library RummaGEO DrugPerturbations 2025
Study: GSE200189, GSE200255
Set type: genes differentially expressed after treatment with a drug or compound
Resource: https://rummageo.com/

Up-regulated or higher (6):
Ifi44l, Wbp11, Dnah8, Rdh13, Glo1, Cacng6

Down-regulated or lower (7):
Rimklb, Abhd14a, Cep63, Tmc4, Ust, Rps18, Atp6v1g2
